Organism: Mus musculus
Source: Enrichr library HDSigDB Mouse 2021
Set type: gene signatures collected for Huntington's disease research
Resource: https://www.hdinhd.org/

Genes (58):
A1cf, Acbd3, Alb, Amfr, Apoa1, Arfgap2, Arl1, B4galt1, Ccdc93, Cdc50a, Clec4f, Copa, Copb1, Copz1, Drg1, Eif4a3l1, Eif4g1, Fam3c, Fga, Fxr1, Glg1, Golga5, Golgb1, Golim4, Golph3,
H2ac19, H2ax, H2az1, Hnrnpc, Hnrnpf, Hnrnph1, Itih4, Man2a1, Mgat1, Mgat2, Ncstn, Nono, Phyh, Pklr, Psmd9, Ptges2, Pura, Rab18, Rhoa, Rpl18, Rpl19, Rps25, Rps27, Rps27l, Scfd1,
St3gal4, Tm9sf2, Tmem205, Tor1a, Ttr, Uso1, Vtn, Washc3

Set: Golgi Network Protein Composition PMID16615899
Study: PMID:16615899
